BRD-K32434600
Homo sapiens, Harmonizome dataset LINCS L1000 CMAP Chemical Perturbation Consensus Signatures

Set type: small molecule perturbation
Association: gene-small molecule associations by differential expression of gene following small molecule perturbation
Measurement: gene expression by L1000 assay

Increased expression (239):
CAMK2N1 SNAP91 NPY SCN3B RIMBP2 TCL1A KHDRBS3 TAF4 FRS3 NEK4 DNTT HCK NVL CIAO3 SNHG32 SYPL1 CNOT4 ARHGAP26 RASGRP2 NOL4 SCAPER LIPC SOCS2 TCAF1 ALDH4A1
KCNJ8 VPREB1 CLCN5 VPREB3 BRCA1 FANCI DAAM1 TDRD3 CD79B DNAJC22 KLF12 RAG1 DUSP22 C5AR1 EVI5 SPOCK1 MAFB USH1C DDC WASL HGD GATA6 HOXD10 FCHSD2 C3orf52
CDH2 KCNN2 GCGR DLGAP2 ONECUT1 UBXN2B NUDT11 MYH8 PCTP NPTN LILRA2 BTBD1 NOX4 ABCA11P APPL1 RAG2 KLF2 THBS1 OR7A5 TREM1 CNTN1 AP3M2 JAG1 TSPAN8 POPDC3
ATF2 STOML1 CLDN14 ARIH1 TESMIN DCK PBRM1 LDLRAD4 ECM2 C1orf105 PAGE4 ELAVL4 ABRAXAS2 DPYSL4 AGL ABCC9 MYT1L GRK3 FBXL14 KCNJ1 RGS4 RAB8B CRAT EIF3F TYW1
IFFO1 PCF11 PPARD DUSP26 LMCD1 KBTBD11 NRGN DDT NCAM1 HMGB1 CCND1 F5 ZNF257 CCP110 F7 CLEC11A KRR1 LRRC40 MKI67 WNT2 CNPY3 SPARC PPFIBP1 RAB3B KLK3
PSEN1 RPS26 ALDH5A1 HIGD2A HTR1E GNMT ZNF85 SEC61G RPGR IL2RG TAF5L BCL11B BAHD1 PRR14 CHST15 CRNKL1 KIAA0930 SHOC2 IGBP1 SLC18A1 AMACR AHCY ANKRD46 FXYD2 GRAP2
PRKCA ZNF155 DET1 XRCC3 SLA ANKRD10 NKAPD1 PNLIP FCN1 CCDC198 SLC3A1 PRRG1 CYP3A5 NUDT9 PDCD4 SBNO1 CKAP2 ADGRB3 MTUS2 RBM8A SYT1 NR0B1 SLC34A1 ZFAND3 CRY2
FGFR4 FGR TCTA PGM1 SNHG14 EVC PROX1 TFEB IGLL1 WBP4 TMEM33 GNAO1 ZHX2 MKKS PKNOX2 AOX1 GTF2F1 RETREG1 TDRD7 C2orf42 GPR22 SAP18 TIPRL DIAPH2 INTS6
LGR4 SEC11A FAM53B CELA3B EPS15L1 ZNF189 GBE1 ITGB6 TENM4 UBA52 SRPK2 DENND3 TFCP2 POLH SLC1A4 MMUT CORT CREBL2 ATP10D PAX5 SAMD9 RLIG1 MBNL3 SLC35D1 SH3TC1
OPN3 DCAF6 GNE GNB5 PRMT2IP SLC43A1 FA2H ST3GAL6 SATB1 CSTF3 PLPBP AKAP10 LIN7A ATF1

Decreased expression (348):
PCDHB1, TPBG, PDE1B, MRPS30, EFS, VGLL1, PHACTR4, PSMB1, CST5, GMPS, AVPR2, SAA3P, GBX1, PAX1, YIF1B, TNFRSF25, AVP, ELF5, RAMP3, PDE4C, ICAM4, WIF1, VEGFD, NUP88, SEMA6D,
ADCY3, ST3GAL2, JPH2, HRH3, CADM3-AS1, GPR31, KRT17, ACSF2, NCBP2, TBX4, FSTL4, SLC10A2, THBS3, CCDC71, CRTC1, ITGA10, GFRA3, LIM2, ELN, TCN2, TMEM120B, PYCR1, ECH1, MARCO, NCK2,
FAM110D, ALPL, PIGL, CNR1, CD8B, QPRT, PDE7B, RASIP1, PRLH, CEACAM4, ANO2, ANKMY1, TRIM45, C1QB, S1PR2, FMO2, UPK2, ICAM1, SPANXD, KIAA1614, C6orf15, SPTBN4, SLCO2A1, TPCN1, LAMA1,
KCNAB3, CTSC, STAT6, MECR, PDCD1, HCCS, KCTD14, FGF3, ADAT1, VSIG4, FOXF2, NFATC4, HLA-DRB6, PLA2G4A, C1QA, SSTR2, UBXN7, KRTAP5-8, DLX5, TSPO, PRSS53, RBM4, UBE3B, RASGRF1, IL10,
HLA-C, MUC1, DDO, SNTA1, KCNIP2, FXYD5, DCAF1, FBXW10B, MTMR12, ADM2, OR2F1, GGTLC1, MTHFR, DUSP2, VAMP8, CCL25, JAG2, PRMT8, FOXK2, CDK16, ALAS1, LFNG, MDK, PHACTR2, LMNA,
LGI2, POGLUT1, ICOSLG, CHI3L1, MAP3K19, ACSL1, APBA1, TMPRSS15, COL9A1, DCHS2, DHTKD1, BUB1B, CIDEA, MRPL49, GPR12, MAP3K6, HOXA5, ATP5F1A, RNF24, GAD1, ZDHHC18, ADAMTS3, LYPLA2, EPCAM, SDC4,
BATF, PSMD5, ULBP1, LRRC8B, THNSL2, ATP1A2, PGC, ENTR1, KPNA6, HYDIN, TCTN1, ROS1, CHST11, PHLDB1, CTAGE9, RGSL1, GABRG3, SYT2, PTPRU, SCARA3, PODNL1, ARHGEF15, EDN3, MCTP1, RFX3,
SLC1A6, DRD2, CA11, STAT3, YWHAH-AS1, ECE2, HBE1, HSF4, MAP3K3, TMEM208, GDNF, PCDHB3, CER1, SEMA4F, CFAP45, SOHLH2, EMC6, ADPRH, AQP1, CYB5R2, BMP5, ACE, HDDC2, HDC, ARHGEF11,
ETV3, ZIC1, GABRE, RHOBTB2, GPR161, GBP2, SMPDL3B, ITGA7, NKX2-1, PCDHA9, CHST10, ZNF667, SEMA3E, APOA4, NXPH3, CD83, FZD2, PPL, SOSTDC1, NOD1, KCNMB1, HHLA1, PERP, GJC2, GDPD3,
COX7A2, YIPF2, POLR2H, CRYBA1, PCDHB11, KCNJ9, NFKBIA, CYTL1, MAP2K7, KLK14, SLC5A7, HYAL2, GRIK5, GNB3, NFKB2, KLHDC2, WNT6, CLCN2, GPR63, OBSCN, CLDN6, MAN1B1, ARPC5L, FAM184A, ACKR5,
INE1, LRP2, ANXA1, GGT5, SLC28A2, SRGN, GDF5, BTG2-DT, EDAR, SH3BP1, DLEC1, MEOX2, CNTN2, SOX5, ECHDC3, ZBTB24, SNX29, MYO1C, CIDEC, GPATCH4, MYCN, ADAMTS13, BTNL3, TPPP3, CBLN1,
KRT19, PRIM1, TNFSF15, DIXDC1, FOXC2, ANGPT1, DVL3, RPS6KA2, P2RY6, GSDMD, YTHDF2, PRKD3, NHLH1, SCAMP3, ALPI, MSRA, TNR, AOC4P, IFNW1, ZIC4, HLA-DMA, LHX3, FKBP9, CSTB, AQP7,
ARID4B, NEUROG3, LGMN, NEUROG1, KALRN, PVT1, FZD8, DCC, KRT84, ADAMTSL4, VTCN1, GABRA6, SLPI, CROCCP3, GALR3, SSR2, CD207, DTX3, RNASET2, SEL1L3, RIMS1, PRRX2, ARSB, TM4SF1, TFAP2C,
KSR1, HDAC2, CLIC2, NIT1, MEOX1, POM121L2, PSMB6, FGF18, ALG3, GATA1, TNFRSF13B, UNKL, GPR137, CD47, RND3, METTL17, FGF23, HPGD, ACTL8, CACNA1B, EIF3I, ESRP2, AQP5
